Silenced gene: TRAF1
Species: Homo sapiens
Database: CM4AI KOLF21J CRISPRi Gene Perturbation Atlas, Harmonizome

Up-regulated genes (296):
PZP, RFWD3, RASGRF1, MIF, CSF3R, PDCD6, KLK2, STRIT1, YJU2, NOLC1, CASS4, FJX1, TMPRSS4, MST1, HNF1A, BAHCC1, POU3F2, HK1, C6orf118, FAM167A, TEX46, CHIT1, DNPEP, TGFB3, CLDN9,
BTLA, NPIPB6, LOC124909439, C2orf80, CIMAP2, MAP3K7CL, SPZ1, ITGA11, HHATL, SPMIP7, GPR52, DYNLT2B, HTR1B, NAGPA, OR51B5, ARIH1, BLOC1S1, C19orf73, SOST, APBB1IP, NUGGC, YIPF4, RANBP1, PCP4L1, FNDC9,
ADRB3, PPP2CB, FCGR2B, PLBD1, LRRC63, PRSS54, SULF1, IL26, PSMD14, ARAF, PLEKHA3, TMEM176B, IGLON5, LVRN, SLC5A11, ANGPTL3, PRKCZ, VSTM1, EMX2, RSPH6A, GAPDH, IL1R1, RPL32, UPK3B, NEK5,
NOBOX, LRRC73, LRRC2, FAM209B, SLC46A3, HES3, MEPE, FGL2, FETUB, ASB12, SLC34A2, SAXO5, MATCAP2, RMND1, CMTM5, HKDC1, AMBP, PUM3, RDH16, FERMT2, ETFDH, GABARAPL2, PTTG1IP, M6PR, MNT,
PTGR1, SLC18A3, FOXN4, ATP4A, GNGT2, NXNL1, NIBAN3, FAM174B, REEP3, MOGAT3, CARD10, CHRFAM7A, GLCCI1, EFCAB3, CST7, STARD7, MSR1, CSDC2, DBH, MAGIX, RAG2, CEACAM1, CBLIF, CDC42SE1, TH,
SIN3A, LGSN, TEX52, OR2A7, CPXM2, RPL24, HEPN1, DISP2, PTMA, GIPR, AKT2, DHX35, C11orf52, GABRR2, DLK1, LRRC37A3, C11orf24, SLC38A3, CELA2B, PCDH7, IL23R, RNF207, SNORC, CDKN2AIP, PEAK3,
MAT2B, ERLEC1, DYDC1, ZNF658, SCN4B, OR56A1, KIF19, OOSP3, TMEM225B, PECAM1, EFCAB9, FTL, RANBP3L, BMP5, SPOCK2, DSC2, C9, MFSD6L, FAIM2, PPP1R21, CLSTN3, SMIM10, DRC1, ANGPTL8, CAPNS2,
PPM1F, CRYGA, ARL5B, CXorf58, CD163, LRRC24, GRSF1, NXF1, IGFL3, TMPRSS11A, HNF4A, A1CF, LIMK1, TCAF2, TMEM61, KLHL41, MRPL3, RIN1, EEF1AKMT3, LAIR1, LDB1, ZNF780B, CATSPERZ, STMND1, BRK1,
SIGLEC1, TMEM132D, EIF4A1, RSPO1, EEPD1, GSTT2B, C1QTNF9B, LRRN4, CABP7, PCDHGA7, EPHB3, DUSP13B, NBPF8, OAS3, ATAD2B, CHRNB3, C10orf90, YIPF5, ATP5MGL, SPATA22, GPX6, ASIC4, MTTP, DCXR, CACNA1S,
RPRD2, KLK4, TSPAN1, YIPF7, ZSCAN22, SOFU1, LRRC32, RYR1, STARD6, CLEC5A, OR1A1, PDCD1LG2, SELPLG, LAG3, PSMG4, CPLX1, GNG10, ODAD1, FAM13B, SLC6A18, ITGB7, CSRP3, NSMCE3, ACKR5, DBP,
CLDN14, OR51G2, STMP1, TSKU, LIPJ, MAL2, TTLL10, OR11G2, ADAMTS7, C16orf54, PCDHA5, DNAH10, SKP1, TSGA13, RNF112, DVL3, PVRIG, HPR, SUPT20HL1, UNG, SGK3, IDNK, TTLL3, ITGAL, C1orf146,
NLRP14, PSMB6, APELA, ARIH2, ALOX15, CFAP97D2, LGALS12, SPAG6, GUCA1A, PSMB2, DUSP2, SLC49A3, OSR2, OR2AT4, CCDC38, PLA2G4D, SPRY2, DRICH1, TMPRSS6, CTSF, CATSPERH
